MGS936 Murine age8wk gastroc mdx PBS treated v WT GSE7863
Mus musculus, Enrichr library SysMyo Muscle Gene Sets

Study: GSE7863
Set type: genes differentially expressed in disease samples or models against controls
Resource: http://sys-myo.rhcloud.com/

Down-regulated or lower (73):
Bcor, Mepce, Bmal1, Zfp775, Trappc9, Wdtc1, Sipa1l1, Afap1l2, Rasd2, Adgrl1, Acvr1, Alad, Ubr4, H2-Ea, Camta2, Mapt, Tubgcp6, Col4a2, Otud1, Kctd15, En2, Slc22a23, Mad2l1bp, Dmap1, Dcakd,
Ank, Aebp1, Slc44a2, Cul4a, Sim2, Fntb, Nr1d1, Pkdcc, Bag3, Cilp2, Tmem109, Neo1, Fasn, Hsp90ab1, Ptgis, Patl1, Bdh1, Kif21a, Eif4ebp2, Mavs, Slco3a1, Oplah, Tmem64, Arhgap35, Sf3a1,
Wdr83os, Csnk2b, Ephb4, Ankrd52, Pcbp1, Ubc, Scd2, Yars1, Cdh4, Fzd9, Atg4c, Klhl30, Megf8, Ubap2, Tafa4, Dync1h1, Wif1, Kifbp, Six1, Srebf1, Cog6, Mars1, Ltbp3
